Ligands Encoding Genes Enriched In Newly Formed Oligodendrocytes PMID25186741
Homo sapiens, Enrichr library HDSigDB Human 2021

Study: PMID:25186741
Set type: gene signatures collected for Huntington's disease research
Resource: https://www.hdinhd.org/

Genes (19):
COL11A2, DLX2, VCAN, TIMP4, BMP4, SPON1, IL1RAP, ADAMTS4, GSN, MATN4, SCRG1, DDR1, C1QL1, FAM3C, ENPP6, LGI3, METRN, ELFN2, TNR
